FASTKD5
Homo sapiens, Harmonizome dataset CM4AI KOLF21J CRISPRi Gene Perturbation Atlas

FAST kinase domains 5.  (NCBI Entrez Gene Database, 60493)

Set type: gene perturbation
Association: gene-gene perturbation associations by differential expression of gene A following perturbation of gene B
Measurement: gene expression by RNA-seq

Increased expression (235):
SLCO1B3, PCDHB9, TM4SF5, HES5, PNMA5, SPDYE4, C8orf48, SLC25A45, OSR2, OR2AG2, UCP3, PON1, BTC, GPR75, SLFN11, NKAPL, FAM180B, ROBO4, SIGLECL1, IGFL3, SPAM1, CD1C, IL22RA1, SULT1A4, CEP295NL,
RLN3, SOWAHB, COPZ2, KRT78, TMCO5A, CORO6, PRDM12, SPON2, FGF6, CCDC83, LCN12, IFIT1B, LRG1, TNFSF10, GPR21, TAL2, SP7, OTUD6A, BIRC3, PTGFR, TRPV3, GUCY2D, RNASE9, LOC114841035, ALPG,
SELP, HAO2, GBP3, C3AR1, ST6GALNAC2, ADGRG3, TMPRSS4, PROX2, BDKRB1, SLURP2, ANKRD40CL, THSD8, WASL-DT, CPNE8-AS1, SPMIP8, H4C12, CLEC20A, SEPTIN12, CCDC197, SPATA46, PLPP4, SPATA25, SPATA22, C10orf67, OR7C1,
TEX101, IFIT2, PTPRH, GDA, PCDHA2, SLFN14, OR2A1, TBX20, MSX2, SLAMF7, ZNF705D, KL, DYNAP, GDF9, GPR85, C9, TSPO2, PIWIL1, RASAL3, TBX3, TAS2R5, BTBD16, P2RY13, TF, CCL20,
AMN, PIP, AGAP2, SIGLEC15, FCN1, TSPAN32, ELANE, CALML6, CRHBP, C9orf57, LPAR5, DDX4, SCN3A, PRSS33, SLC17A8, NIM1K, SHOX2, PRR23A, VWA7, HKDC1, ZCCHC12, CATIP, SLC6A17, SLC7A9, DUOX2,
CDHR5, CYP2A6, ZNF596, IL9R, EBLN1, RGSL1, FGR, NXNL1, GPR61, HRG, FKBP1C, POU4F3, ERICH6B, PPP1R3G, CASQ2, LMX1A, RAB7B, CXorf58, ANKRD30A, TTC16, PITX3, SMPD1, KCNK4, TMPRSS15, TMPRSS13,
UBXN10, GCM2, SH2D1B, TRPM5, OR56B4, PENK, NKX6-3, GLT6D1, PIK3R6, CCDC166, SLC34A1, RBP4, SYP, UPK3A, ARHGEF15, EIF3A, SLC17A6, CAPN11, CLPSL1, ZDHHC22, C1GALT1C1, MAFB, PPFIBP2, TMEM165, ANKRD29,
NUP58, NQO2, NPC2, FXYD6, WDR7, MYSM1, PICALM, MED28, PRR14, USP42, LRCH3, VCF1, PRSS36, P2RX1, SCN3B, EBF3, SEMA5A, DARS2, RRP9, AASDHPPT, MAP1B, LOC124902436, ZNF559, EVI2B, TARBP1,
RAB12, ZNF649, TMEM135, BUD31, ADAM15, GSTO1, PCDHGA12, CBR1, FAM216A, KAT14, COX7A2L, CPNE1, DCAF8, KCNC3, PPWD1, HMGCL, CC2D2A, SLC11A2, PLXDC2, UBAP1, ATG4D, NRDC, MAGEL2, ZFP41, RAB3IP,
USP21, MROH5, TVP23B, SLC25A4, IL18, HIGD1B, UTP23, SHISAL2B, C9orf72, RBFOX1

Decreased expression (93):
RAD51AP2, SLC6A3, NXPH4, OR13C3, CPHXL, MPL, SCIN, NLRC3, KCNA6, TXNIP, AOC1, TBPL2, HSPB2, SYTL4, ANKS4B, ZCCHC18, LMNTD2, TMEM40, PPP1R27, PCSK2, SIM1, LASP1NB, SPATA31H1, TMEM86A, TRPC7,
KLHL35, CALR3, SCARA5, FAM234B, GAPDHS, RND1, RNPEP, FSAF1, STUM, DBNL, FSCN3, NISCH, DUSP3, CYBRD1, HECW2, UQCC5, FAM149B1, POLRMT, ADAMTS9, PPTC7, IMMP1L, ERCC3, IFNAR1, RIT1, HSP90B1,
HACD2, MOK, USP1, PSMB8, GRK2, RNF128, ALDH1A3, RALGAPB, SLFNL1, CR1, C4orf51, ELAC2, CEP72, KAT7, SRRM5, SOX9, FOXN2, PCP4L1, TP53BP1, GPR156, MFSD2B, ZNF513, AGGF1, ZDHHC11B, NDUFA6,
PKIB, TXNL4A, FAXDC2, SYNPO2, FAHD2B, CDC6, CCNE1, UBTF, TIPE3, FBXO9, AP2M1, CDK11A, DCTN5, GGA3, CCR5AS, RBM44, HPGD, DSCAML1
